CPC012 VCAP 24H-BRD-K72615639-10.0
Homo sapiens, Enrichr library LINCS L1000 Chem Pert

Set type: genes differentially expressed after treatment with a drug or compound
Resource: https://clue.io/

Up-regulated or higher (111):
- AASS (aminoadipate-semialdehyde synthase)
- ABCA4 (ATP binding cassette subfamily A member 4)
- ABCC8 (ATP binding cassette subfamily C member 8)
- ABCD3 (ATP binding cassette subfamily D member 3)
- ABL1 (ABL proto-oncogene 1, non-receptor tyrosine kinase)
- ACVR1 (activin A receptor type 1)
- ADAMTS8 (ADAM metallopeptidase with thrombospondin type 1 motif 8)
- ADH5 (alcohol dehydrogenase 5 (class III), chi polypeptide)
- ALDOB (aldolase, fructose-bisphosphate B)
- ANKRA2 (ankyrin repeat family A member 2)
- APC2 (APC regulator of Wnt signaling pathway 2)
- APOE (apolipoprotein E)
- ARHGAP28 (Rho GTPase activating protein 28)
- ARL4C (ARF like GTPase 4C)
- ARSD (arylsulfatase D)
- ASPH (aspartate beta-hydroxylase)
- ATN1 (atrophin 1)
- ATP13A3 (ATPase 13A3)
- AURKA (aurora kinase A)
- BCL6 (BCL6 transcription repressor)
- BIRC5 (baculoviral IAP repeat containing 5)
- BMP1 (bone morphogenetic protein 1)
- BRAP (BRCA1 associated protein)
- CA12 (carbonic anhydrase 12)
- CACYBP (calcyclin binding protein)
- CALU (calumenin)
- CAPN6 (calpain 6)
- CARD10 (caspase recruitment domain family member 10)
- CBFA2T2 (CBFA2/RUNX1 partner transcriptional co-repressor 2)
- CBLL1 (Cbl proto-oncogene like 1)
- CD24 (CD24 molecule)
- CDC25B (cell division cycle 25B)
- CDK2 (cyclin dependent kinase 2)
- CEP72 (centrosomal protein 72)
- CHRDL1 (chordin like 1)
- CIZ1 (CDKN1A interacting zinc finger protein 1)
- CLTA (clathrin light chain A)
- COCH (cochlin)
- COLGALT2 (collagen beta(1-O)galactosyltransferase 2)
- CREBBP (CREB binding lysine acetyltransferase)
- CTNNA1 (catenin alpha 1)
- CTTN (cortactin)
- CYP2R1 (cytochrome P450 family 2 subfamily R member 1)
- CYP4F11 (cytochrome P450 family 4 subfamily F member 11)
- DCAF11 (DDB1 and CUL4 associated factor 11)
- DCK (deoxycytidine kinase)
- DDX28 (DEAD-box helicase 28)
- DFFB (DNA fragmentation factor subunit beta)
- DNAH6 (dynein axonemal heavy chain 6)
- DPYSL4 (dihydropyrimidinase like 4)
- DSCR4 (Down syndrome critical region 4)
- EDDM3B (epididymal protein 3B)
- EHD2 (EH domain containing 2)
- EHD3 (EH domain containing 3)
- ERAL1 (Era like 12S mitochondrial rRNA chaperone 1)
- ESYT1 (extended synaptotagmin 1)
- ETAA1 (ETAA1 activator of ATR kinase)
- EXOG (exo/endonuclease G)
- FAM182B (family with sequence similarity 182 member B)
- FGA (fibrinogen alpha chain)
- FLJ42627 (uncharacterized LOC645644)
- FOXG1 (forkhead box G1)
- GADD45B (growth arrest and DNA damage inducible beta)
- GHR (growth hormone receptor)
- GHRHR (growth hormone releasing hormone receptor)
- GNB5 (G protein subunit beta 5)
- GPR22 (G protein-coupled receptor 22)
- GRN (granulin precursor)
- HDC (histidine decarboxylase)
- HEMK1 (HemK methyltransferase 1, mitochondrial release factors N(5)-glutamine)
- HIP1R (huntingtin interacting protein 1 related)
- HLF (HLF transcription factor, PAR bZIP family member)
- HNRNPA3 (heterogeneous nuclear ribonucleoprotein A3)
- ID4 (inhibitor of DNA binding 4)
- IQGAP1 (IQ motif containing GTPase activating protein 1)
- ISL1 (ISL LIM homeobox 1)
- ITCH (itchy E3 ubiquitin protein ligase)
- ITGA2 (integrin subunit alpha 2)
- ITGBL1 (integrin subunit beta like 1)
- JMJD7 (jumonji domain containing 7)
- JUN (Jun proto-oncogene, AP-1 transcription factor subunit)
- LSM14A (LSM14A mRNA processing body assembly factor)
- MEST (mesoderm specific transcript)
- NAXD (NAD(P)HX dehydratase)
- NFKBIA (NFKB inhibitor alpha)
- NKAPD1 (NKAP domain containing 1)
- NOTCH1 (notch receptor 1)
- NOX4 (NADPH oxidase 4)
- NOX5 (NADPH oxidase 5)
- OR10J1 (olfactory receptor family 10 subfamily J member 1)
- PKP3 (plakophilin 3)
- PLCE1 (phospholipase C epsilon 1)
- PSMA7 (proteasome 20S subunit alpha 7)
- PTN (pleiotrophin)
- RADX (RPA1 related single stranded DNA binding protein, X-linked)
- RBCK1 (RANBP2-type and C3HC4-type zinc finger containing 1)
- RBM15B (RNA binding motif protein 15B)
- RNASET2 (ribonuclease T2)
- SLC2A6 (solute carrier family 2 member 6)
- SMYD3 (SET and MYND domain containing 3)
- SPAG7 (sperm associated antigen 7)
- STIMATE (STIM activating enhancer)
- TANK (TRAF family member associated NFKB activator)
- TBKBP1 (TBK1 binding protein 1)
- TCP11L1 (t-complex 11 like 1)
- TENT4A (terminal nucleotidyltransferase 4A)
- TLCD3A (TLC domain containing 3A)
- WSB1 (WD repeat and SOCS box containing 1)
- WWC2 (WW and C2 domain containing 2)
- XPNPEP2 (X-prolyl aminopeptidase 2)
- ZNF132 (zinc finger protein 132)

Down-regulated or lower (69):
- BAD (BCL2 associated agonist of cell death)
- EFCAB14 (EF-hand calcium binding domain 14)
- PAICS (phosphoribosylaminoimidazole carboxylase and phosphoribosylaminoimidazolesuccinocarboxamide synthase)
- ZP2 (zona pellucida glycoprotein 2)
- DSP (desmoplakin)
- CTTN (cortactin)
- ODR4 (odr-4 GPCR localization factor homolog)
- NR0B1 (nuclear receptor subfamily 0 group B member 1)
- ZRSR2 (zinc finger CCCH-type, RNA binding motif and serine/arginine rich 2)
- CD86 (CD86 molecule)
- JADE2 (jade family PHD finger 2)
- TMEM242 (transmembrane protein 242)
- NUS1P3 (NUS1 pseudogene 3)
- ATP5PF (ATP synthase peripheral stalk subunit F6)
- APBA2 (amyloid beta precursor protein binding family A member 2)
- ZNF783 (zinc finger protein 783)
- KCNK15 (potassium two pore domain channel subfamily K member 15)
- ZNF79 (zinc finger protein 79)
- ZPBP (zona pellucida binding protein)
- SLF2 (SMC5/6 complex localization factor 2)
- CTRB2 (chymotrypsinogen B2)
- BRCA1 (BRCA1 DNA repair associated)
- ZSCAN12 (zinc finger and SCAN domain containing 12)
- DDX6 (DEAD-box helicase 6)
- GNL3L (G protein nucleolar 3 like)
- CHD3 (chromodomain helicase DNA binding protein 3)
- ACSM1 (acyl-CoA synthetase medium chain family member 1)
- RECK (reversion inducing cysteine rich protein with kazal motifs)
- ZNF862 (zinc finger protein 862)
- MYL9 (myosin light chain 9)
- ZMYM2 (zinc finger MYM-type containing 2)
- ACSL6 (acyl-CoA synthetase long chain family member 6)
- POLR1HASP (POLR1H antisense, pseudogene)
- AIF1 (allograft inflammatory factor 1)
- ITGB5 (integrin subunit beta 5)
- ZNF148 (zinc finger protein 148)
- FKBP1A (FKBP prolyl isomerase 1A)
- ABHD17A (abhydrolase domain containing 17A, depalmitoylase)
- PROS1 (protein S)
- IGSF3 (immunoglobulin superfamily member 3)
- GNA11 (G protein subunit alpha 11)
- ARFIP1 (ARF interacting protein 1)
- NR0B2 (nuclear receptor subfamily 0 group B member 2)
- ZZEF1 (zinc finger ZZ-type and EF-hand domain containing 1)
- OXCT1 (3-oxoacid CoA-transferase 1)
- SLC4A5 (solute carrier family 4 member 5)
- ZSCAN16 (zinc finger and SCAN domain containing 16)
- SMNDC1 (survival motor neuron domain containing 1)
- ELK4 (ETS transcription factor ELK4)
- APBB2 (amyloid beta precursor protein binding family B member 2)
- EML3 (EMAP like 3)
- RIDA (reactive intermediate imine deaminase A)
- UBE3C (ubiquitin protein ligase E3C)
- FCGR2C (Fc gamma receptor IIc (gene/pseudogene))
- HSF1 (heat shock transcription factor 1)
- CENPC (centromere protein C)
- CASP2 (caspase 2)
- ZNF839 (zinc finger protein 839)
- CHIC2 (cysteine rich hydrophobic domain 2)
- ZNHIT6 (zinc finger HIT-type containing 6)
- GPATCH3 (G-patch domain containing 3)
- AURKA (aurora kinase A)
- ANO3 (anoctamin 3)
- ZNHIT1 (zinc finger HIT-type containing 1)
- WNT6 (Wnt family member 6)
- RBM6 (RNA binding motif protein 6)
- ZYX (zyxin)
- CENPS (centromere protein S)
- ANXA2P3 (annexin A2 pseudogene 3)
